Organism: Mus musculus
Source: Enrichr library RNAseq Automatic GEO Signatures Mouse
Set type: genes differentially expressed between conditions of a GEO RNA-seq study

Up-regulated or higher (250):
Tcn2 Gapdh Ankdd1b Mov10 E2f7 Sema4b Mdga1 Rps15 Smarca4 Csnk2b Polr2j P2ry6 Hmga1b Gmfg Lrrc75a Rhbdf2 Mcoln1 Carm1 Zfp524 Flywch1 Fbxo32 Rasal3 Mta3 Spi1 Cbfa2t3
B4galnt1 Gm13394 Ubb-ps Rbck1 Spef2 Smarcd1 Gbf1 Tlr2 Zfp574 Armc5 Scamp4 Sh3bgrl3 mt-Atp8 Slc39a8 Rps26 2310061I04Rik Styx AC123873.1 Gm28439 Wdr38 Shisa2 GM43796 Nfe2 Pigt Exosc10
Rnf151 Gm12481 Capn5 Rpl18a Gpr137 Cit Elp5 Rogdi Akt1s1 Dennd2c Tepsin Higd2a Rac2 Cd79b Taf12 Sos2 Gm9794 Rpsa Pola2 Rpl35rt Phldb1 Hps4 Nagpa Flii Nabp2
Lig3 Rnps1 GM10718 Rhox4b Ung Dnmt1 Mrpl39 Snx3 Eya2 Iqsec1 Gaa Bola2 Tek Sh2d3c Pigyl Ccnd3 Phospho1 Pias4 Mrpl42 Hsd11b2 Ubb Bex3 4931414P19Rik Dab2ip Med25
Rpl8 Sec14l1 Srcap Gm26920 Hgs Dnaaf8 Onecut3 H2al1m Gm6611 Sgta Orai1 Lsm2 Gm10132 Ppp1r37 Sap25 GM11168 Hck Anks6 Calm3 Rpl38 Ube2n-ps1 Rpl28 Ly6e Prelid1 GM10721
Gm16042 Kifbp Igsf8 H2bc23 Rbm14 Dpagt1 mt-Nd4 Zfp362 Tpcn1 Meak7 Pnkp Trp53 Gm9531 Pprc1 Usp42 Pmf1 Psmb2 GM10801 Krtcap2 Nup42 Eif4a-ps4 Zbed6 Gm45140 Gm16209 Ipo4
GM10717 GM10800 Nprl3 Ptpn23 Coro1b Rab1b Med26 Tmem156 Ap1m1 Selenom Snapc4 Asf1b Hnrnpul1 Nol6 Chlsn Trex1 Bcorl1 Bckdhb Pcyox1l Ptger1 Myl12b Cops7a Myef2l 4933427D14Rik Dgka
P2rx4 Rpl37rt Nrf1 Gstm1 Dmtf1l Noa1 1700024J04Rik Rpl34-ps1 Rpl28-ps1 Map3k12 H2ac18 GM10722 Ovca2 Nfic Zfp1009 Gpaa1 Ifngr1 Zfp74 Fadd Gm45234 Mavs HIST1H2AP Gm10705 Rpl15-ps2 Dap
Tpx2 Ap5s1 Ints9 Tspan4 Cd74 Tubb5 Rps2-ps10 Vim Ppp2r1a Rps27rt Pnpla2 Rpl35 Alms1-ps2 Rpl10-ps3 GM10719 Mrps21 Zdhhc7 Pik3r4 Prag1 Wdr62 Rnf40 Irak3 Bop1 Marchf1 N4bp3
Zfp414 Reep6 Mmab Trmt1l Unk Nkg7 Cars1 Mad2l2 Gm2673 Gm28035 Gm20605 H2-DMb2 Fbrs Lmf2 R3hcc1 Dync2i2 Stub1 Zmiz1 Gm10163 Exosc1 Gm17812 Arrdc4 Fam151b Zfhx2 Rps7

Down-regulated or lower (250):
Cd48, Mlip, Ltap1, Kpna2, Rffl, Gm37240, Ndrg1, Styx-ps, Epha1, Rap1b, Tmem263, Gabra2, Mrps34, Nae1, Rps27, Adcy9, Hilpda, Marchf6, Bpnt2, Hsd17b7, Gm44216, Katnbl1, Rnf11, Cdv3, Smim30,
Siah2, Idi1, Samtor, Prrt2, Trim6, Mtcp1, Gm4631, Tsnax, Rab43, AC133103.7, Eda2r, Dynll2, Spin1, Zfp955b, Vhl, Gm5537, Bcap29, Dpp6, Dcun1d5, Slc38a9, Sinhcaf, Zfp120, Hadhb, Yap1, D7Ertd443e,
Gdf11, Tpt1-ps3, Acads, Sub1, Alg11, Vmp1, Ak4, Sclt1, Slc7a15, Ppp2r3a, Gm5641, Slc30a9, Zfp708, Rdh9, GM17258, Tardbp, Hnrnpa0, Homer1, Cd86, Chchd4, Vcan, Rhag, Il6, RP23-402O17.1, Inafm1,
Fbxo45, Cebpb, Ctdspl2, Brwd1, Gm42715, Cast, Fyttd1, Sepsecs, Nmrk1, Rfxap, Tmem59, Crybg2, Plk3, Rcn1, Zfp758, Khdrbs1, Anxa11, Jmjd6, Flt1, Cd247, Slc25a32, Zfp959, Egln3, Idh1, Ythdc1,
Eno2, Gm18716, Cyb5d2, Gm15446, Pdcl, Sacm1l, Glrx5, Atxn7, Ebag9, Cacng2, Abl2, Ralgapa2, Exosc7, Siglecl2, Gm7638, Selenot, Gm17084, Yipf4, Kdm5a, Rnf139, Ifit2, Gm5111, Cdh5, Insig1, Lingo2,
Ifi47, Atl3, Znf41-ps, Tsfm, Gm28551, Tmem254, Arih2, Cln8, Ube2w, Gls, Nus1, Cst6, Trps1, Tmx3, Tsr1, Atp6-ps, Bloc1s2, Ap1s2, GM20425, BC064078, Unc13b, Thoc7, GM15662, Cert1, Tdp2,
Ero1a, Lars2, Coil, Xkr6, Eif1ad6, Gm14288, Igf2bp3, Hk2, Mcts1, Angptl3, Mtrf1l, Cmas, 9130008F23Rik, Gm12896, Czib, Nbeal1, Smim7, Zscan4d, Gk, Dnajb4, BC049352, Rrs1, Slc2a3, Gm21811, Micu2,
Rsbn1, Idi2, Uhrf2, Cdk17, Slc3a1, Slc25a30, Sbsn, Dars1, Pcbd2, Hnrnpr, Ier3, Yod1, Gm7451, Rpl36a-ps2, Rpl10, Rasa4, Sap30, Gm44245, Taf10, Gm12647, Tbca, Asf1a, Ctbs, Gm14444, Tiparp,
Zfp329, Gm3488, Agpat5, Tmem165, Egln1, Rpl39, Eif3j2, Kcnk12, Vma12, TCTE3, Ift20, Zfp654, Prdm9, Bclaf3, Gm21985, Hspb9, ADSS, Bnip3, Desi2, Fnbp1l, Zfp719, Atpaf1, Adamts6, Churc1, Zc3h12c,
Mims1, Ramac, H2bc24, Slc12a8, Rtn4, Gucy2c, Glt1d1, Higd1a, Zfp397, Gm12895, Ifitm7, Cnga1, Neurod4, Slc2a1, Gm13517, Mrpl44, Gm19203, Cpox, Zfp82, Atp8b2, Rmdn1, Egr1, Magohb, Rtbdn, Gm10177

Gene set: 32D Cxcr2 Pegfp-N1-Cxcr2 Cxcl1 GSE140723 1
Study: GSE140723
